# CRCGN017_MCF10A.WT.HP_24H:F04

Organism: Homo sapiens
Source: Harmonizome dataset Carcinogenome Chemical Perturbation Carcinogenicity Signatures
Set type: small molecule perturbation
Association: gene-small molecule perturbation associations by differential expression of gene following small molecule perturbation
Measurement: gene expression by L1000 assay

c.i. acid red 114 101.47 um perturbation at 24 h in MCF10A.WT.HP (Carcinogenome)

Increased expression (28):
UGDH HMGA2 NUDT9 AXIN1 FHL2 ARID5B RBKS NLRP4 CASP2 COL4A1 PLA2G15 SSBP2 GATD3 NIPSNAP1 DECR2 ADA ZNF692 INSIG1 ECH1 ST6GALNAC2 TSPOAP1 LRP5 STK32B RNF144A CTBP1
TRIP10 ENO3 CPT1B

Decreased expression (39):
OXA1L GOLT1B SGK1 EBNA1BP2 HACD3 HOXA5 ENOPH1 RGS2 MAPK13 PRR15L HERC6 FABP5 TXNRD1 ATP6V0B CCDC86 CNDP2 LAP3 CBR3 BAD INPP4B PSMB8 PSMC6 KRT14 DHX29 NSDHL
CDC20 CDKN1B ATRIP GAR1 TMCO1 LMO2 ELOVL2 PRMT5 PSRC1 GCLM RPS5 TXNDC9 ALG5 UEVLD
